Organism: Homo sapiens
Source: Harmonizome dataset Tahoe Therapeutics Tahoe 100M Perturbation Atlas
Set type: drug perturbation
Association: gene-drug perturbation associations by differential expression of gene following drug perturbation
Measurement: gene expression by RNA-seq

Increased expression (100):
LMO7, MACC1, B2M, SYNE2, EPSTI1, SPATA13, MYO1E, ITGA6, MBNL2, SPTBN1, SLC12A2, SCD, LYZ, TMC5, EPS8, FOS, FTH1, LCN2, EGR1, LOC102724023, PTMA, SERINC5, EXT1, ANXA2, ARHGAP26,
PARP14, SNTB1, AKAP13, TRIM2, EPHB2, KLF6, IFI6, RABGAP1L, RAB7A, JUN, ZMYND8, PLA2G2A, NAALADL2, ERN1, ZKSCAN1, MCU, HLA-E, N4BP2L2, RBM47, HLA-B, IGFBP3, RHOBTB3, ERBIN, ATP1B1, GMDS,
HLA-A, ZFP36L1, MX2, BAIAP2L1, STAT3, TSC22D1, FNIP1, MAP3K20, EZR, ARHGEF38, KLF5, TM4SF1, RPS6KA3, STAT1, LDHA, SP100, ENO1, USP54, SLC7A1, GAPDH, ANXA4, RAB11FIP1, IFIT3, CXCL8, CLDN4,
NCKAP5, CD46, TMEM62, SPATS2L, ABHD2, CDHR2, INPP4B, NAMPT, NT5C3A, MAML2, SAMD4A, SLK, SYT1, IFI27, ETV6, IFIT2, NEDD9, MUC13, CD164, MKI67, GRK3, FTL, SPAG9, ZBTB20, IRF1

Decreased expression (100):
HSPA5, HSP90B1, INTS6, LRCH1, CYP3A5, UBR2, BTBD9, ERRFI1, IFNGR1, EFNB2, ZMYM2, HCN1, PLSCR2, B4GALT5, TSC22D2, GBE1, ZDHHC20, RNF43, ANKRD10, ARGLU1, WSB1, HNRNPA2B1, PPP6R3, SMAD3, AGAP1,
AHNAK, NDRG1, ENOX1, LUC7L3, NUFIP2, VCL, DNAJC3, SAMD12, HIVEP3, NRIP1, TPT1, YWHAZ, PDIA3, RRBP1, DHRS3, TXNIP, SEC24D, SPRED1, UBR5, PRELID2, BICRAL, MATR3, ASPH, WDR26, ZSWIM6,
ZC3H13, XPO1, HELZ, NF1, PDIA4, SENP5, CHST15, TUFT1, OGA, USP3, SBF2, RBM25, TNFRSF10D, PFKFB3, TRPM7, CDK8, SEL1L, UBR4, FARP2, DIS3, NKTR, KDM4C, SKI, HIF1A, ARHGEF12,
TTC3, YEATS2, MAP7, PUM2, FNDC3B, ZNF638, PAN3, CSNK1A1, ARID4B, NIPBL, USP34, EIF4A2, SORBS1, ZFC3H1, PDK3, UGDH, RPS2, KMT2C, HYOU1, SUCO, METTL15, STRN3, MED13L, TNPO1, WNK1

Gene set: Perindopril (erbumine)_COLO 205
Perindopril (erbumine) perturbation in COLO 205 cell line (Tahoe Therapeutics)
